Organism: Homo sapiens
Source: Harmonizome dataset LINCS L1000 CMAP Signatures of Differentially Expressed Genes for Small Molecules
Set type: small molecule perturbation
Association: gene-small molecule associations by differential expression of gene following small molecule perturbation
Measurement: gene expression by L1000 assay

Increased expression (92):
1060P11.3, ADAMTS1, ADM, AMMECR1, ASNS, ATF3, BHLHE40, BIRC2, BNIP3, BNIP3L, BTG1, CALML5, CCN1, CD44, CD55, CD69, CDKN1C, CELF2, CHAC1, CHIC2, CLDN4, COG5, COL9A3, CXCL11, DDIT4,
DRC9, DUSP5, EGR1, EGR3, ELL2, ENO2, FGF13, FNDC3B, FOSB, FOSL1, FZD7, GADD45B, GATA3, GBE1, GEM, HES1, HILPDA, HMOX1, ICAM1, IER2, IER3, IFITM1, ISG20, JUN, JUNB,
KDM3A, KLF2, KRT6B, KYNU, LIF, LMO4, MAFF, MAP7, MBNL2, MMP7, MXI1, MYC, NAV3, NDRG1, NEAT1, NFE2L2, NFIL3, NR2F2, NR4A1, PDGFRA, PHLDA2, PIM1, PLOD2, RAB38, RAD23B,
RCAN1, RIOK3, RND3, SERPINE1, SERPINE2, SFRP1, SIK1, SLC16A3, SMAD3, SPAG4, TLE1, TNC, TRIB3, VEGFA, VLDLR, WEE1, ZFP36

Decreased expression (32):
- ADI1 (acireductone dioxygenase 1)
- ANXA1 (annexin A1)
- BID (BH3 interacting domain death agonist)
- CD93 (CD93 molecule)
- CES1 (carboxylesterase 1)
- CFD (complement factor D)
- COL3A1 (collagen type III alpha 1 chain)
- COL5A2 (collagen type V alpha 2 chain)
- DCN (decorin)
- DKK3 (dickkopf Wnt signaling pathway inhibitor 3)
- FHL1 (four and a half LIM domains 1)
- GNG11 (G protein subunit gamma 11)
- HSPA1A (heat shock protein family A (Hsp70) member 1A)
- HSPA8 (heat shock protein family A (Hsp70) member 8)
- IL1R1 (interleukin 1 receptor type 1)
- KCTD12 (potassium channel tetramerization domain containing 12)
- KRT13 (keratin 13)
- LEPR (leptin receptor)
- LPAR6 (lysophosphatidic acid receptor 6)
- METRN (meteorin, glial cell differentiation regulator)
- MSMB (microseminoprotein beta)
- MUC16 (mucin 16, cell surface associated)
- MXRA7 (matrix remodeling associated 7)
- OBSL1 (obscurin like cytoskeletal adaptor 1)
- PLK1 (polo like kinase 1)
- PRKCA (protein kinase C alpha)
- RGS5 (regulator of G protein signaling 5)
- RPS11 (ribosomal protein S11)
- S100A8 (S100 calcium binding protein A8)
- SPON1 (spondin 1)
- TNS1 (tensin 1)
- TSPYL5 (TSPY like 5)

Gene set: BRD-K39829853_-666_HEPG2_6.0_h_10.0_um
